Set: CPD001 PC3 24H-antimycin a-10.0
Species: Homo sapiens
Database: Enrichr library LINCS L1000 Chem Pert
Set type: genes differentially expressed after treatment with a drug or compound
Resource: https://clue.io/

Up-regulated or higher (103):
- MAIP1 (matrix AAA peptidase interacting protein 1)
- BCL10 (BCL10 immune signaling adaptor)
- DCAF11 (DDB1 and CUL4 associated factor 11)
- CDHR1 (cadherin related family member 1)
- EPHB2 (EPH receptor B2)
- RRP8 (ribosomal RNA processing 8)
- HSD17B11 (hydroxysteroid 17-beta dehydrogenase 11)
- POU5F1P4 (POU class 5 homeobox 1 pseudogene 4)
- CCDC22 (CCC complex scaffolding subunit CCDC22)
- ASB4 (ankyrin repeat and SOCS box containing 4)
- CMAS (cytidine monophosphate N-acetylneuraminic acid synthetase)
- EDA (ectodysplasin A)
- APOE (apolipoprotein E)
- BCR (BCR activator of RhoGEF and GTPase)
- MLEC (malectin)
- TALDO1 (transaldolase 1)
- DRD2 (dopamine receptor D2)
- ADRA2A (adrenoceptor alpha 2A)
- FRZB (frizzled related protein)
- COLGALT2 (collagen beta(1-O)galactosyltransferase 2)
- GTSE1 (G2 and S-phase expressed 1)
- ALDH3A2 (aldehyde dehydrogenase 3 family member A2)
- B9D2 (B9 domain containing 2)
- CROCC (ciliary rootlet coiled-coil, rootletin)
- UNC93B1 (unc-93B1 regulator of TLR signaling)
- DYNC2LI1 (dynein cytoplasmic 2 light intermediate chain 1)
- ASRGL1 (asparaginase and isoaspartyl peptidase 1)
- CPA4 (carboxypeptidase A4)
- CCL25 (C-C motif chemokine ligand 25)
- ALDOB (aldolase, fructose-bisphosphate B)
- ERLIN1 (ER lipid raft associated 1)
- ADH5 (alcohol dehydrogenase 5 (class III), chi polypeptide)
- DPM2 (dolichyl-phosphate mannosyltransferase subunit 2, regulatory)
- ADCY2 (adenylate cyclase 2)
- CEP76 (centrosomal protein 76)
- GZMA (granzyme A)
- ADAM28 (ADAM metallopeptidase domain 28)
- DBH (dopamine beta-hydroxylase)
- LLPH (LLP homolog, long-term synaptic facilitation factor)
- ATP2B1 (ATPase plasma membrane Ca2+ transporting 1)
- CCDC85B (coiled-coil domain containing 85B)
- PHKB (phosphorylase kinase regulatory subunit beta)
- CD7 (CD7 molecule)
- ATXN2L (ataxin 2 like)
- NOTCH2 (notch receptor 2)
- PTK2B (protein tyrosine kinase 2 beta)
- STAMBP (STAM binding protein)
- AURKB (aurora kinase B)
- CRIM1 (cysteine rich transmembrane BMP regulator 1)
- JUN (Jun proto-oncogene, AP-1 transcription factor subunit)
- DOCK6 (dedicator of cytokinesis 6)
- MNAT1 (MNAT1 component of CDK activating kinase)
- DIPK2B (divergent protein kinase domain 2B)
- GRM4 (glutamate metabotropic receptor 4)
- TANC2 (tetratricopeptide repeat, ankyrin repeat and coiled-coil containing 2)
- B4GALT1 (beta-1,4-galactosyltransferase 1)
- PTPRC (protein tyrosine phosphatase receptor type C)
- ANP32A (acidic nuclear phosphoprotein 32 family member A)
- HIP1R (huntingtin interacting protein 1 related)
- FOXD2 (forkhead box D2)
- DCAF10 (DDB1 and CUL4 associated factor 10)
- CBLL1 (Cbl proto-oncogene like 1)
- IL16 (interleukin 16)
- WASHC3 (WASH complex subunit 3)
- CDH3 (cadherin 3)
- TBC1D31 (TBC1 domain family member 31)
- SLC27A3 (solute carrier family 27 member 3)
- BTF3P11 (basic transcription factor 3 pseudogene 11)
- ITCH (itchy E3 ubiquitin protein ligase)
- FLJ42627 (uncharacterized LOC645644)
- TRAPPC3 (trafficking protein particle complex subunit 3)
- ASCC1 (activating signal cointegrator 1 complex subunit 1)
- PIGF (phosphatidylinositol glycan anchor biosynthesis class F)
- CFH (complement factor H)
- C2CD5 (C2 calcium dependent domain containing 5)
- APEH (acylaminoacyl-peptide hydrolase)
- HUS1 (HUS1 checkpoint clamp component)
- CYSLTR2 (cysteinyl leukotriene receptor 2)
- KIF2C (kinesin family member 2C)
- EPOR (erythropoietin receptor)
- CRY2 (cryptochrome circadian regulator 2)
- ARID5A (AT-rich interaction domain 5A)
- GREM2 (gremlin 2, DAN family BMP antagonist)
- DNAI2 (dynein axonemal intermediate chain 2)
- AP1S1 (adaptor related protein complex 1 subunit sigma 1)
- NPR2 (natriuretic peptide receptor 2)
- FOXRED2 (FAD dependent oxidoreductase domain containing 2)
- UBQLN2 (ubiquilin 2)
- EMC7 (ER membrane protein complex subunit 7)
- HCRTR2 (hypocretin receptor 2)
- GRID2 (glutamate ionotropic receptor delta type subunit 2)
- ELAVL1 (ELAV like RNA binding protein 1)
- DNAH9 (dynein axonemal heavy chain 9)
- SLC5A6 (solute carrier family 5 member 6)
- CPD (carboxypeptidase D)
- UBE2C (ubiquitin conjugating enzyme E2 C)
- GYS1 (glycogen synthase 1)
- SNCA (synuclein alpha)
- CCL17 (C-C motif chemokine ligand 17)
- CYP2W1 (cytochrome P450 family 2 subfamily W member 1)
- RGS9 (regulator of G protein signaling 9)
- COL8A2 (collagen type VIII alpha 2 chain)
- CD81 (CD81 molecule)

Down-regulated or lower (89):
ACSBG1, CAPN3, CDV3, CSNK1A1, AURKA, SNTB2, DNAJC1, BABAM2, RNMT, KIFBP, PRPF18, PRKACA, PCM1, ITSN1, BIRC5, NTRK2, ACAA2, HADHA, ARL1, EPS8L2, PSME2, OXCT1, PMVK, EIF4G1, ATP2B2,
IDH2, BNIP3, ATP6V1D, CDC16, CEP104, ANXA9, MDN1, PLP1, EPHA4, OR10J1, APAF1, DAG1, DUT, TIMM17B, CD84, APPBP2, STAT5B, GUCY1A2, LINC00115, PHGDH, CCT8L2, SCRN1, CLDN11, COPZ1, HNF4A,
LPGAT1, CNOT4, SRC, PRDM2, ABCE1, DNAJB5, DEGS1, CENPC, IDH1, CADM4, ASB1, DAXX, GFI1B, ETHE1, NRBP1, FOLH1, CYP2C9, ATF7IP, CCZ1, ATP8B4, ARHGAP25, COPZ2, EED, MELK, HRH4,
PLEKHM1, PLSCR2, LAMC3, COL10A1, PGRMC1, GPX7, ACTR5, HNRNPF, FERMT2, GABRG2, CLEC16A, COX6A1, TBX10, LINC00652
